Organism: Homo sapiens
Source: Enrichr library RNAseq Automatic GEO Signatures Human
Set type: genes differentially expressed between conditions of a GEO RNA-seq study

Up-regulated or higher (250):
ABCA1, ABCA4, ACVR2B, ADCY1, ADD2, ADGRV1, AGAP1, AGTPBP1, AHI1, AIPL1, AKT3, ALDOC, ALMS1, AMER2, ANKRD33B, ANO2, APC2, APLP1, APOC1, APOE, AQP4, ARL4C, ATCAY, ATP1A3, ATP8A2,
B2M, BAG6, BEX1, BRD2, BRPF3, C3, C4A, CACNA1F, CACNA2D4, CADM1, CADM3, CADPS, CAMSAP1, CD74, CDH2, CDH20, CDH23, CDHR1, CDK5R1, CELF3, CELSR3, CENPF, CHD7, CHI3L1, CHL1,
CHN2, CHRNA3, CKB, CLSPN, CLU, CNTNAP2, CP, CRB1, CRMP1, CRX, CRYAA, CTSB, CTSD, DAXX, DCC, DCT, DDR1, DKK3, DPYSL5, DTL, EGFLAM, EHMT2, ELOVL2, EML5, ENO2,
EPB41, EYS, FADS1, FAM107A, FAM111B, FAM135B, FANCI, FCGBP, FKBP5, FMN1, FMN2, FRZB, FSTL5, GABRB3, GAP43, GFAP, GLUL, GNB3, GPD2, GPM6A, GPR180, GPX3, GRIK3, H2AC16, H2AC17,
H2BC11, H2BC17, H4C3, HELLS, HIPK2, HLA-B, HLA-C, HLA-DPA1, HLA-DRA, HLA-DRB1, HMGA1, IFI30, IFI44L, IFI6, IFIT3, IMPG2, INA, ITGB2, ITGB4, KATNIP, KCNB2, KCNV2, KIF1A, KIF21A, KIF21B,
KIF5C, KIFC1, LAPTM5, LEFTY2, LGALS3BP, LIG1, LMNB1, LMOD1, LRP2, LRRK1, MAB21L1, MACROH2A1, MAK, MAP1B, MAP2, MARCHF1, MCM2, MCM3, MCM4, MCM7, MDC1, MDGA1, MEIS2, MIR9-1HG, MKI67,
MPP4, MSH2, MSH6, MX1, MYEF2, MYO3A, NDRG4, NEUROD1, NEUROD4, NLK, NOL4, NPTX1, NRCAM, NUDT3, OTX2, PAPPA2, PCBP4, PCLO, PCNA, PDC, PDE1C, PEX5L, PIM1, PITPNM1, PLEKHB1,
POLH, PPFIA2, PPM1E, PPP2R2B, PPP4R4, PRICKLE2, PROM1, PRPH2, RASGRF2, RAX, RAX2, RBP3, RCVRN, RIMS2, RLBP1, RNF157, ROCK1P1, RORB, RP1, RTN1, RXRG, SCG3, SEPTIN3, SERPINA3, SIX6,
SLC1A2, SLC1A3, SLC1A4, SLC1A7, SLC38A5, SLC4A8, SLC8A1, SNAP25, SORL1, SPECC1, SPP1, SRPK1, SRRM4, STAT1, STMN1, STMN2, STX3, SV2B, SYK, SYNE2, SYNM, SYP, SYT1, SYT11, TCF19,
TF, THRB, TOP2A, TPD52, TPH1, TRIM26, TRIM9, TUBB, TUBB2B, TUBB3, TUBB4B, TULP1, UHRF1, UNC119, UNC80, UQCC2, USH2A, USP49, VAT1L, VXN, WDR76, WIF1, WWC1, XPO5, ZNF318

Down-regulated or lower (250):
ABCA8, AC013461.1, ACTA2, ACTC1, ADAMTS2, ADAMTS9, ADGRL3, AHNAK, AHR, ANTXR1, ANXA1, ANXA2, ANXA6, AQP1, ATP2A1, BOC, BTG2, CALU, CAVIN1, CCND2, CD93, CDK6, CH17-472G23.4, CHD3, CLCN5,
CMYA5, COL11A1, COL12A1, COL14A1, COL15A1, COL16A1, COL1A1, COL1A2, COL3A1, COL4A1, COL4A2, COL5A1, COL5A2, COL6A1, COL6A2, COL6A3, COL6A6, CPED1, DCN, DDR2, DLC1, DMD, DOCK1, DSP, DUSP1,
EEF1A1, EEF1G, EEF2, EGR1, EIF4A2, ELN, EMILIN1, EMP1, ENO3, ERBB3, FAT1, FAT4, FBLN1, FBN1, FBN2, FGFR1, FHL1, FKBP10, FLNA, FLNB, FLNC, FLRT2, FMOD, FN1, FNDC3B,
FOS, FOSB, FREM2, FSTL1, GJA1, H1-3, H3-3B, H4C6, HBA2, HBG2, HSPB1, HSPG2, IGF2, IGFBP2, IGFBP3, IGFBP4, IGFBP5, ITGA7, ITGA9, ITGB1, ITM2A, JUN, JUNB, KCTD12, KDELR2,
KLF4, KLHL41, KREMEN1, LAMA2, LAMA4, LAMB1, LAMB2, LAMC1, LAPTM4A, LDB3, LGALS1, LIMCH1, LMNA, LMO7, LOX, LTBP1, LTBP4, LUM, MAGED2, MATN2, MEF2C, MEST, MFAP4, MFAP5, MGP,
MMP14, MMP16, MMP2, MRC2, MXRA5, MYBPC1, MYH11, MYH15, MYH3, MYH7, MYH7B, MYL12A, MYL6B, MYOF, MYOM1, MYOM3, NEB, NES, NET1, NID1, NID2, NOTCH2, NOTCH3, NPNT, NR4A1,
OBSCN, OGN, OLFML2A, OLFML3, P4HA1, PADI2, PAM, PARM1, PCDH18, PDE4DIP, PDGFRA, PDGFRB, PDLIM3, PECAM1, PEG10, PEG3, PLEC, PLOD1, PLS3, PMP22, POSTN, PPP1R12B, PPP1R15A, PRRX1, PTGFRN,
PXDN, RACK1, RBFOX2, RBMS3, RPL10, RPL11, RPL13, RPL13A, RPL15, RPL17, RPL19, RPL22, RPL23, RPL24, RPL26, RPL27A, RPL3, RPL30, RPL32, RPL34, RPL39, RPL4, RPL5, RPL6, RPL7,
RPL7A, RPL9, RPLP0, RPS11, RPS12, RPS14, RPS23, RPS24, RPS27A, RPS3A, RPS4X, RPS6, RPS8, RRBP1, RYR1, SEMA3C, SERPINF1, SERPINH1, SH3PXD2A, SPARC, SPATS2L, SPTB, SRL, SVEP1, SVIL,
SYNPO2, TCF4, TENM3, TGFBI, TGFBR2, THBS1, THBS2, THBS4, TIMP3, TMTC1, TNS1, TNXB, TPM1, TPM2, TPM3, TPT1, TRDN, TRIO, TTN, TXNDC5, VCAN, WLS, ZFHX4, ZFP36, ZNF106

Gene list: Facilitates Quantitative Retinoblastoma Transcriptomes GSE111168 1
Study: GSE111168
